Gene set: CRCGN014_HEPG2_24H:B13
Species: Homo sapiens
Database: Harmonizome dataset Carcinogenome Chemical Perturbation Carcinogenicity Signatures
Description: p-anisidine.hcl 39.4 um perturbation at 24 h in HEPG2 (Carcinogenome)
Set type: small molecule perturbation
Association: gene-small molecule perturbation associations by differential expression of gene following small molecule perturbation
Measurement: gene expression by L1000 assay

Increased expression (43):
- C2CD2 (C2 calcium dependent domain containing 2)
- ABCC5 (ATP binding cassette subfamily C member 5)
- CCNF (cyclin F)
- MAP7 (microtubule associated protein 7)
- E2F2 (E2F transcription factor 2)
- MLLT11 (MLLT11 transcription factor 7 cofactor)
- UBQLN2 (ubiquilin 2)
- PNKP (polynucleotide kinase 3'-phosphatase)
- TATDN2 (TatD DNase domain containing 2)
- NR3C1 (nuclear receptor subfamily 3 group C member 1)
- SLC27A3 (solute carrier family 27 member 3)
- GATA3 (GATA binding protein 3)
- PEX11A (peroxisomal biogenesis factor 11 alpha)
- KCNK1 (potassium two pore domain channel subfamily K member 1)
- DENND2D (DENN domain containing 2D)
- JADE2 (jade family PHD finger 2)
- BPHL (biphenyl hydrolase like)
- LYN (LYN proto-oncogene, Src family tyrosine kinase)
- IKZF1 (IKAROS family zinc finger 1)
- GNAI1 (G protein subunit alpha i1)
- PRR15L (proline rich 15 like)
- NSDHL (NAD(P) dependent 3-beta-hydroxysteroid dehydrogenase NSDHL)
- DNAJB2 (DnaJ heat shock protein family (Hsp40) member B2)
- PIP4K2B (phosphatidylinositol-5-phosphate 4-kinase type 2 beta)
- RXYLT1 (ribitol xylosyltransferase 1)
- PLEKHA6 (pleckstrin homology domain containing A6)
- CENPS-CORT (CENPS-CORT readthrough)
- FIRRM (FIGNL1 interacting regulator of recombination and mitosis)
- STIMATE (STIM activating enhancer)
- NOL3 (nucleolar protein 3)
- DYNLT3 (dynein light chain Tctex-type 3)
- TBX3 (T-box transcription factor 3)
- MVD (mevalonate diphosphate decarboxylase)
- PTCD2 (pentatricopeptide repeat domain 2)
- AGL (amylo-alpha-1,6-glucosidase and 4-alpha-glucanotransferase)
- EPN2 (epsin 2)
- BLM (BLM RecQ like helicase)
- CXCL2 (C-X-C motif chemokine ligand 2)
- ANAPC1 (anaphase promoting complex subunit 1)
- USO1 (USO1 vesicle transport factor)
- PCID2 (PCI domain containing 2)
- KLHL12 (kelch like family member 12)
- DDHD2 (DDHD domain containing 2)

Decreased expression (36):
LDHD, DSG2, STUB1, VAT1, CNDP2, GDF15, THAP11, POLR2I, MRPS2, KDM3A, PCCB, PCNA, SLC7A5, HSD17B11, CCDC86, TRIB3, SCAND1, IARS2, CHMP4B, ZMIZ1, TARBP1, GNAS, TCERG1, CDC20, AP1S1,
CCNB2, PRPF4, MRPL9, CTDNEP1, MNT, ADRM1, VEGFB, SLC35F2, RALA, ALDH4A1, FMNL1
